Gene set: Nevirapine_LS 180
Species: Homo sapiens
Database: Harmonizome dataset Tahoe Therapeutics Tahoe 100M Perturbation Atlas
Description: Nevirapine perturbation in LS 180 cell line (Tahoe Therapeutics)
Set type: drug perturbation
Association: gene-drug perturbation associations by differential expression of gene following drug perturbation
Measurement: gene expression by RNA-seq

Increased expression (100):
HSPA5, HSP90AB1, RNF145, ANKRD11, MDM2, HSP90B1, RBM39, WAC, EREG, ZFAND3, MED13L, TNFRSF10B, GFPT1, PPP2R2A, FAM13A, EEF2, RAB1A, GOLGA4, TFG, CTNNB1, KDM3A, RBPJ, USP3, RAB3GAP1, KMT2E,
NUP58, PUM1, NAMPT, UBA6, GARS1, HSPA9, PABPC1, KDM6A, ZNF292, DHX15, DYRK1A, TXNIP, RPL3, FTH1, HNRNPH1, TRA2A, PUM2, EPS8, WDR43, NDRG1, HNRNPA2B1, HELZ, FNBP1L, VEGFA, COG5,
RLF, PDIA6, CCNY, FNDC3B, WDR45B, FXR1, SETD5, NCKAP1, UBE2H, NPM1, CCNL1, CNOT1, STRN3, FUBP1, HNRNPA1, DDIT4, MATR3, YWHAZ, UBE2D3, MARCHF6, COPA, PNISR, SREK1, TM9SF3, PCBP2,
BCLAF1, TBL1XR1, RAB6A, ANXA11, XPO1, PLEC, RAD21, PRRC1, NEK7, YME1L1, RREB1, DSCAM, ESRP1, PDIA3, ERO1A, TPM3, OSBPL9, CHD1, ADAM17, PSME4, MKLN1, GPCPD1, SREBF2, H2AC6, TAF1D

Decreased expression (100):
NPSR1 CD55 ATP1B1 MYO1E ANTXR2 NALF1 TMSB10 TPT1 PTPRK VCL CCSER1 EXT1 HSP90AA1 PATJ FHIT PDE4D ALCAM GREB1L RAD51B PITPNC1 ACTG1 LAMA4 PTPRB GRIN2B SLC35F3
ONECUT3 PDLIM5 IMMP2L EGFR POF1B KLF5 GMDS RNF217 PALLD SLC12A2 MAML3 TAS2R14 SMYD3 SLCO1B3-SLCO1B7 PCDH9 FLNB MT2A SAMD5 PTPRR RIN2 B4GALNT3 MECOM PSD3 ATXN1 PRELID2
ZBTB20 SERPINE2 LOC102724023 ASPH PRG2 KLF6 SH3D19 MBD5 MUC5AC F3 MUC13 ITGA2 PARD3B SLC38A2 IER3 NAALADL2 PPP3CA AHNAK EXOC4 RPL26 PARP4 SLC5A3 AGAP1 DLGAP1 EFNB2
SLC2A13 AHCYL2 GBE1 MUC17 CYP3A5 MBNL1 MRPS6 RPS8 MARCHF3 SVIL CCDC146 BACE2 SOX4 NAB1 STXBP5 DIAPH2 DENND1A ZFP36L2 MAML2 ZSWIM6 TRAPPC9 GCC2 EGLN3 FBXL17 FRMD5
